Erdafitinib _COLO 205
Homo sapiens, Harmonizome dataset Tahoe Therapeutics Tahoe 100M Perturbation Atlas

Erdafitinib perturbation in COLO 205 cell line (Tahoe Therapeutics)

Set type: drug perturbation
Association: gene-drug perturbation associations by differential expression of gene following drug perturbation
Measurement: gene expression by RNA-seq

Increased expression (100):
LCN2 B2M LMO7 EXT1 SPTBN1 HSP90B1 MACC1 CXCL8 ENO1 MYO1E LDHA HSP90AB1 SMAD3 FTL RUNX1 HNRNPA1 AKAP13 EPHB2 DSPP CALR RPL23 MGAT5 HSP90AA1 B4GALT5 CTNNB1
MYH9 SFTPA2 IFI6 SET TSC22D1 EREG PABPC1 RPL35A NDRG1 RND3 DST RPS12 IFI27 SLC2A1 TNFAIP3 HNRNPU MT2A KYNU PDZD8 HKDC1 HNRNPA2B1 CSTB SRRM2 PPP1R15A MAP4K4
TMSB10 HSPD1 EEF2 RPS8 TMED2 RPS3 PDIA6 RPL11 ASPH EIF4G1 APLP2 RPL26 HIVEP2 PDIA3 SOD2 CD46 RPL30 RPL37A KTN1 YWHAZ EPCAM NPM1 MUC13 TRIM2 SRP14
LUC7L3 TPM3 MACF1 FAT1 DDX5 MCL1 ITM2B AKAP12 CDHR2 MBNL2 NFKBIZ DNAJC5 PCBP2 FTH1 RACK1 DUSP16 TXNRD1 ANXA1 RPL7 MYO5B BIRC3 PRRC2C RPS17 FOSB YAP1

Decreased expression (100):
- XAF1 (XIAP associated factor 1)
- LYZ (lysozyme)
- RNF213 (ring finger protein 213)
- NPSR1 (neuropeptide S receptor 1)
- EPSTI1 (epithelial stromal interaction 1)
- TPT1 (tumor protein, translationally-controlled 1)
- PARP14 (poly(ADP-ribose) polymerase family member 14)
- BTBD9 (BTB domain containing 9)
- ZMYND8 (zinc finger MYND-type containing 8)
- RIGI (RNA sensor RIG-I)
- PLSCR2 (phospholipid scramblase 2)
- HCN1 (hyperpolarization activated cyclic nucleotide gated potassium channel 1)
- PLA2G2A (phospholipase A2 group IIA)
- STAT1 (signal transducer and activator of transcription 1)
- SCD (stearoyl-CoA desaturase)
- RSAD2 (radical S-adenosyl methionine domain containing 2)
- SP100 (SP100 nuclear body protein)
- NT5C3A (5'-nucleotidase, cytosolic IIIA)
- ARHGAP26 (Rho GTPase activating protein 26)
- ANXA2 (annexin A2)
- EGLN3 (egl-9 family hypoxia inducible factor 3)
- TXNIP (thioredoxin interacting protein)
- TM4SF19 (transmembrane 4 L six family member 19)
- PLSCR1 (phospholipid scramblase 1)
- IGFBP3 (insulin like growth factor binding protein 3)
- TM4SF1 (transmembrane 4 L six family member 1)
- PRKCA (protein kinase C alpha)
- WDR45B (WD repeat domain 45B)
- MUC20 (mucin 20, cell surface associated)
- GMDS (GDP-mannose 4,6-dehydratase)
- DDX60L (DExD/H-box 60 like)
- N4BP2L2 (NEDD4 binding protein 2 like 2)
- SSH2 (slingshot protein phosphatase 2)
- TSHZ2 (teashirt zinc finger homeobox 2)
- HSPA5 (heat shock protein family A (Hsp70) member 5)
- APOL1 (apolipoprotein L1)
- CYP3A5 (cytochrome P450 family 3 subfamily A member 5)
- PHF3 (PHD finger protein 3)
- POF1B (POF1B actin binding protein)
- VCL (vinculin)
- STAU1 (staufen double-stranded RNA binding protein 1)
- INTS6 (integrator complex subunit 6)
- RABGAP1L (RAB GTPase activating protein 1 like)
- SYNE2 (spectrin repeat containing nuclear envelope protein 2)
- STS (steroid sulfatase)
- PMP22 (peripheral myelin protein 22)
- CSTPP1 (centriolar satellite-associated tubulin polyglutamylase complex regulator 1)
- MX2 (MX dynamin like GTPase 2)
- PTMA (prothymosin alpha)
- APOL6 (apolipoprotein L6)
- PARP4 (poly(ADP-ribose) polymerase family member 4)
- H1-0 (H1.0 linker histone)
- POU2F2 (POU class 2 homeobox 2)
- TNS4 (tensin 4)
- POLR2A (RNA polymerase II subunit A)
- SAMD9L (sterile alpha motif domain containing 9 like)
- HLA-B (major histocompatibility complex, class I, B)
- DDX60 (DExD/H-box helicase 60)
- CATSPERB (catsper channel auxiliary subunit beta)
- IFIH1 (interferon induced with helicase C domain 1)
- AHNAK (AHNAK nucleoprotein)
- ACTG1 (actin gamma 1)
- IFIT2 (interferon induced protein with tetratricopeptide repeats 2)
- PATJ (PATJ crumbs cell polarity complex component)
- CTSD (cathepsin D)
- DSCAML1 (DS cell adhesion molecule like 1)
- B3GALT5 (beta-1,3-galactosyltransferase 5)
- MAML2 (mastermind like transcriptional coactivator 2)
- HLA-C (major histocompatibility complex, class I, C)
- MAP7 (microtubule associated protein 7)
- PAN3 (poly(A) specific ribonuclease subunit PAN3)
- SEC31A (SEC31 homolog A, COPII component)
- FNDC3B (fibronectin type III domain containing 3B)
- OASL (2'-5'-oligoadenylate synthetase like)
- EPB41L1 (erythrocyte membrane protein band 4.1 like 1)
- IFIT3 (interferon induced protein with tetratricopeptide repeats 3)
- VOPP1 (VOPP1 WW domain binding protein)
- EGR1 (early growth response 1)
- NF1 (neurofibromin 1)
- ABLIM1 (actin binding LIM protein 1)
- GNPDA1 (glucosamine-6-phosphate deaminase 1)
- TFRC (transferrin receptor)
- CTNNA1 (catenin alpha 1)
- GAPDH (glyceraldehyde-3-phosphate dehydrogenase)
- NT5C2 (5'-nucleotidase, cytosolic II)
- WASF2 (WASP family member 2)
- ZNFX1 (zinc finger NFX1-type containing 1)
- NABP1 (nucleic acid binding protein 1)
- LCORL (ligand dependent nuclear receptor corepressor like)
- EZR (ezrin)
- TRIM56 (tripartite motif containing 56)
- ARHGAP27 (Rho GTPase activating protein 27)
- TBC1D22A (TBC1 domain family member 22A)
- MX1 (MX dynamin like GTPase 1)
- ZSWIM6 (zinc finger SWIM-type containing 6)
- PIBF1 (progesterone immunomodulatory binding factor 1)
- ASH1L (ASH1 like histone lysine methyltransferase)
- STAT3 (signal transducer and activator of transcription 3)
- FOXO3 (forkhead box O3)
- VMP1 (vacuole membrane protein 1)
